Organism: Homo sapiens
Source: Harmonizome dataset NIBR DRUG-seq U2OS MoA Box Gene Expression Profiles
Set type: drug perturbation
Association: gene-drug perturbation associations by differential expression of gene following drug perturbation
Measurement: gene expression by RNA-seq

Increased expression (3):
- C19orf33 (chromosome 19 open reading frame 33)
- MYL12B (myosin light chain 12B)
- S100A2 (S100 calcium binding protein A2)

Decreased expression (2):
- RPL11 (ribosomal protein L11)
- NFKBIA (NFKB inhibitor alpha)

Gene set: CA-38-JF31_0.1uM
Dose=0.1uM, Novolactone, covalent HSP70 inhibitor targeting HSPA1A, HSPA4, HSPA8 (Novartis, 146680908)
Link: https://pubchem.ncbi.nlm.nih.gov/compound/146680908
